Gene list: MG-262-7079
Species: Homo sapiens
Database: Harmonizome dataset CMAP Signatures of Differentially Expressed Genes for Small Molecules
Set type: small molecule perturbation
Association: gene-small molecule associations by differential expression of gene following small molecule perturbation
Measurement: gene expression by microarray

Increased expression (100):
HSPH1, MARS1, CHRNA5, CXCL8, IL7R, PLEKHO2, TNFSF9, MBOAT7, DNAJB4, CDKN1A, GPN1, UBB, HSPB1, SLC1A4, CEMIP2, PPP1R15A, BAG3, ID3, CCN2, PLAUR, SAT1, DDIT4, WHRN, RND1, PRKD1,
SLC3A2, ALOXE3, SCD, P4HA2, SERPINH1, STC2, CXCL3, NEAT1, ZFP36, HSD17B7, ABHD3, PGF, ATF3, ARG2, CSRP2, ADM, SUGP1, NKRF, GABPA, PELI1, RUNX3, EGF, TENT5A, HMGCS1, JUN,
HMOX1, FKBP4, IL11, ZNF804A, DUSP1, HERPUD1, IL17RB, PMAIP1, DNAJC24, CLK1, KRT6A, IER5, GADD45B, RFPL2, MRPL18, HSPA1A, CRYAB, ANKLE2, LDLR, KLHL25, ZC3HAV1, TSPYL2, UBE2D1, HSPB8, NIBAN1,
HSPA6, SMC4, PLOD2, IL33R, HSPA4L, SLC7A11, MAFF, CARS1, DNAJB9, DNAJB1, DUSP2, BRF2, MERTK, TRIM26, SLC7A5, CHORDC1, SQSTM1, SLC12A7, HSPA4, ZNF473, CDC6, OASL, CHAC1, CLU, DDIT3

Decreased expression (100):
ABI3BP, ANKZF1, AP3M2, ARL4A, B3GNT1, BBS10, BCAR3, BHLHE41, BOLA1, C11orf68, CAPN5, CBR4, CEMIP, CSGALNACT1, CTAGE9, CTDSP1, DENND2B, DEPDC1, DHRS11, DUSP4, EFNA1, ERF, FADD, FJX1, FZD2,
FZD8, GLI3, GRHL2, GRPR, H1-0, H1-10, H2AC6, HAS2, HDAC7, HIVEP2, HK2, HMGA2, HOXA5, HYAL2, IFIT1, IFIT2, IFIT5, IL33, INHBB, KIFC1, KLF10, LIF, LIG4, LPAR6, LPCAT1,
LRFN4, MCM3AP-AS1, MNT, MUL1, MXD3, NDE1, NPR3, NR2F1, P2RY2, P3H4, PEX11B, PHC2, PHLDA1, PIAS3, PLAU, PLPP3, PPARG, PPM1H, PSRC1, PTGFR, PTX3, PUDP, PYCARD, RAB20, RANBP6,
RDH14, RIN2, RSAD1, SCO2, SETD6, SHROOM2, SLC2A10, SLC30A1, SOX9, SPATA7, SPRY1, ST3GAL1, STX1A, TENM4, TMEM177, TMEM187, TNFRSF11A, TOP2A, TSPAN15, VASP, WDR5B, ZBED8, ZHX2, ZNF248, ZNF33B
